Organism: Homo sapiens
Source: Harmonizome dataset LINCS L1000 CMAP CRISPR Knockout Consensus Signatures
Set type: gene perturbation
Association: gene-gene associations by differential expression of gene A following perturbation of gene B
Measurement: gene expression by L1000 assay

Increased expression (250):
SSBP2 RNASE1 MAP7 GJA1 GUCY1B1 GUCY1A1 RNF167 H1-2 MS4A4A ACAT2 FN1 CPM RRAGA COLEC12 SERPINB2 AHR PEG3 PDLIM3 SQLE HOPX BPHL WASL KAZN TCTA DAPK1
SAMSN1 PTPRD RNASE6 HS2ST1 TUBB2A BCHE ENPP4 PCP4 TDO2 CHST15 HNMT DOCK4 SPON2 CTSH RHOBTB3 RIN2 CLGN RGS1 MSMB HERPUD1 KCTD12 SLC39A8 PEG10 CD9 PLIN2
SLC14A1 METRN ST6GAL1 SPAG16 CD14 FCGR2A FCGR2B AQP1 TOX3 TACSTD2 LPAR6 PRKAR2B COBLL1 SMURF2 EXPH5 KIF5B NPY SNX10 SELENOP SPINK2 STK26 BMP4 CNN3 PLA2G2A ENC1
AMACR LAMB1 ACP3 CHI3L2 ADAM9 CD300A SGMS1 SCN3A PMP22 LEPROT TSPAN12 ARHGAP29 CD86 LDOC1 CP ADGRF5 NDNF WSB1 EFNB2 FRMD4B ARHGDIB ALDH1A2 ZBTB10 ABCG1 WT1
XIC GPX3 NR2F1 ITGA8 NEAT1 EFHD1 NELL1 ACSL3 HP CCNA1 PLPPR1 SMAD6 TYROBP MSR1 TPPP3 SC5D VSIG4 CDC42EP3 ARG2 SPARCL1 SRC MGP TMEM176B NAA15 PDZRN3
HCRTR1 PTK2B HPGDS ALDH3A2 CCR1 AGAP1 GPM6A ABAT GLUL CD99 CREB1 RAPSN C5AR1 PTP4A1 MEIS1 EPHX1 LRRC17 KLK2 RCBTB2 PPP1R3C FLRT3 CCL14 GLIPR1 ABCG2 A2M
OAT COL4A5 PRUNE2 DYNLL1 CD163 AKR1B1 PCK1 RAB23 GASK1B EIF2AK3 MPPED2 PBX3 MLLT3 ALOX5AP MYLIP AIF1 RAP2C EDNRA ZDHHC11 CPD G6PD MN1 BAG2 PXDC1 MYO5C
YIPF6 ADIRF H2BC12 PHACTR2 LYN GPR183 ELOVL5 OSR2 C1QB TMEM230 CLEC2B DPP4 ZBTB38 NBPF10 RGCC NEK7 LYRM2 CLIC4 TFAM C1QA OSBPL8 GCLC COG7 WLS S100A8
MAF FCER1G CD69 KHDRBS3 TIMP3 RIT1 F13A1 MSMO1 NOP10 SPON1 FTH1 TCF21 AQP4 NFAT5 ZSCAN18 PNRC1 FRY NOX4 PPP4R3A APOBEC3G DACH1 GARS1 CDC20 TBC1D31 MAPK1
CAMK2N1 RYBP SAT1 TTC17 RHOB HSD11B1 ESF1 GRB7 KRAS CCND2 ARHGEF3 TFPI CD46 RNF146 CCNG2 CHD9 PRKCB EREG COCH KLK3 SERINC5 MRPL13 RNF115 FKBP1A KIDINS220

Decreased expression (249):
TCN1, TFF1, TFF3, EGR1, CXCL12, AKAP8, IKBKE, EGR3, CXCL14, CXCL8, HOXB7, SPINK1, PIP, WDR7, GOLGA8A, GPI, CLTB, TESC, IL32, ALDOA, ISG20, HOXC6, SLC39A14, LTB, TSPO,
LGALS4, HSD17B2, PIK3CD, MYBL2, GOLM1, ARL14, FBL, ADO, NTRK2, PPFIBP2, MUC5B, IFRD2, MX2, SLC12A2, TNIP1, MMP3, TM4SF4, UBE2E3, SORBS3, EGR2, POLR2I, FABP4, ILK, NRN1, PI3,
SERPINB5, MAB21L2, ADGRE5, BHLHE41, MT1H, ACOT7, CEACAM7, CHEK2, BMP2, MAP4K1, NNMT, GRP, CXCL5, WARS1, L1CAM, EPHA2, SLC26A3, OAS1, IL27RA, BST2, GSTP1, SPRR1A, LRRN3, RASA4, CNN2,
UGT2B15, PDGFRL, PRB3, PLAUR, PADI2, HMGCS2, CHMP7, PTGES, PRB4, CD320, ASS1, PDCD4, HAUS7, TWF2, SLC16A1, SIRPG, PAFAH1B3, ZNF24, ANO10, LAMB3, MOAP1, CEMIP, KRT17, TAP1, MYH11,
MT1X, GPX2, MT1HL1, PLA2G2D, ISG15, TXLNA, IER2, ADRA2A, FIS1, SMCO4, FABP7, RNPS1, TRIM29, SEMA3C, RCAN1, RUVBL1, OASL, SPINK5, PUF60, MFAP5, EPS8L3, KIF1B, SEC61A1, ERAP2, ELANE,
GCNT3, RPS6KA1, IFI35, TMED3, CCND3, EIF4EBP1, LIG1, FAHD2A, AIM2, WDR43, CEACAM5, BEX3, PRB1, SPRR2B, GPA33, ADAT1, SLC20A1, SLC7A1, CIAO3, DBN1, PLIN1, SLC67A1, CD55, STAT1, LRRC15,
GALNT10, LINC00623, LTBP2, POU4F1, XBP1, ESR1, JADE2, AFG3L2, COG4, PTPRCAP, STX1A, AATF, PTK2, GRAMD1B, MAGEA3, SCGB2A2, OLFM4, SP110, BRCA1, CXXC1, BANK1, SPINK4, PGD, TUBA4A, TP63,
KLF2, SPIB, CCL21, ADD3, FANCI, COL16A1, BMAL1, MT1G, PCYOX1L, GALNT6, STK39, MT2A, ATP6V0E2, GSPT2, ASNS, CTPS1, RHOF, SFRP1, TFF2, OPRPN, ITK, LY75, GFI1, ATP2A3, STATH,
TACC3, SV2B, STUB1, EIF3K, AKR1B10, KARS1, NCAPH, ASF1B, OXTR, C1orf216, SRM, IFITM2, DSG3, LRCH4, GINS3, SLC17A9, BPIFA1, IL6, IL16, NELL2, BLM, CAPNS1, EEIG1, LAMA3, CRABP1,
VPS4B, RAB29, CDK14, DMD, CD2, BIN3, GMIP, IFIT3, MAGEA1, EDN3, SVEP1, DAG1, MXRA8, PF4, MALT1, TXNL1, C1S, APEH, CSK, LPO, OLFM1, KRT14, ABCC3, PGAP2

Gene list: CLDND1
claudin domain containing 1.  (NCBI Entrez Gene Database, 56650)
Link: https://ncbi.nlm.nih.gov/gene/56650
